Organism: Homo sapiens
Source: Harmonizome dataset CMAP Signatures of Differentially Expressed Genes for Small Molecules
Set type: small molecule perturbation
Association: gene-small molecule associations by differential expression of gene following small molecule perturbation
Measurement: gene expression by microarray

Increased expression (97):
- NBR1 (NBR1 autophagy cargo receptor)
- AHNAK (AHNAK nucleoprotein)
- TNKS2 (tankyrase 2)
- BCL6 (BCL6 transcription repressor)
- HDGFL3 (HDGF like 3)
- MXD3 (MAX dimerization protein 3)
- HLA-G (major histocompatibility complex, class I, G)
- HDAC6 (histone deacetylase 6)
- SYDE1 (synapse defective Rho GTPase activating protein 1)
- DDX11 (DEAD/H-box helicase 11)
- PRKACA (protein kinase cAMP-activated catalytic subunit alpha)
- ARNT (aryl hydrocarbon receptor nuclear translocator)
- PFDN6 (prefoldin subunit 6)
- ACTMAP (actin maturation protease)
- KLHL24 (kelch like family member 24)
- GUSBP3 (GUSB pseudogene 3)
- CARD8 (caspase recruitment domain family member 8)
- GSN (gelsolin)
- MARF1 (meiosis regulator and mRNA stability factor 1)
- FOXN3 (forkhead box N3)
- CDKL3 (cyclin dependent kinase like 3)
- MCOLN3 (mucolipin TRP cation channel 3)
- GPR87 (G protein-coupled receptor 87)
- PSEN2 (presenilin 2)
- TMEM94 (transmembrane protein 94)
- MAGEH1 (MAGE family member H1)
- CUEDC1 (CUE domain containing 1)
- CTBS (chitobiase)
- COQ8A (coenzyme Q8A)
- PINK1 (PTEN induced kinase 1)
- FAM53B (family with sequence similarity 53 member B)
- PIGV (phosphatidylinositol glycan anchor biosynthesis class V)
- ALPK1 (alpha kinase 1)
- RPS6KA5 (ribosomal protein S6 kinase A5)
- SLC2A8 (solute carrier family 2 member 8)
- A4GALT (alpha 1,4-galactosyltransferase (P1PK blood group))
- SIGMAR1 (sigma receptor chaperone 1)
- MED23 (mediator complex subunit 23)
- PCYOX1L (prenylcysteine oxidase 1 like)
- PLCB1 (phospholipase C beta 1)
- SLC24A3 (solute carrier family 24 member 3)
- NEAT1 (nuclear paraspeckle assembly transcript 1)
- SP100 (SP100 nuclear body protein)
- TXNIP (thioredoxin interacting protein)
- DNAAF1 (dynein axonemal assembly factor 1)
- STC1 (stanniocalcin 1)
- DET1 (DET1 partner of COP1 E3 ubiquitin ligase)
- LUZP1 (leucine zipper protein 1)
- ARRB1 (arrestin beta 1)
- SMAD3 (SMAD family member 3)
- KCNMB3 (potassium calcium-activated channel subfamily M regulatory beta subunit 3)
- FAM174B (family with sequence similarity 174 member B)
- SIK1 (salt inducible kinase 1)
- TPRA1 (transmembrane protein adipocyte associated 1)
- TUBA3C (tubulin alpha 3c)
- SUOX (sulfite oxidase)
- SASH1 (SAM and SH3 domain containing 1)
- CBX7 (chromobox 7)
- AGGF1 (angiogenic factor with G-patch and FHA domains 1)
- YLPM1 (YLP motif containing 1)
- ABHD4 (abhydrolase domain containing 4, N-acyl phospholipase B)
- ARHGEF10L (Rho guanine nucleotide exchange factor 10 like)
- ETAA1 (ETAA1 activator of ATR kinase)
- PEX10 (peroxisomal biogenesis factor 10)
- SYT17 (synaptotagmin 17)
- BNIP3L (BCL2 interacting protein 3 like)
- TNFSF13 (TNF superfamily member 13)
- GOLGA1 (golgin A1)
- CCDC28A (coiled-coil domain containing 28A)
- LSM14B (LSM family member 14B)
- GSTM1 (glutathione S-transferase mu 1)
- HBP1 (HMG-box transcription factor 1)
- DRC4 (dynein regulatory complex subunit 4)
- SLC35E2A (solute carrier family 35 member E2A (pseudogene))
- MT1G (metallothionein 1G)
- ZBTB25 (zinc finger and BTB domain containing 25)
- SLC24A1 (solute carrier family 24 member 1)
- PLXND1 (plexin D1)
- SFT2D2 (SFT2 domain containing 2)
- SUGP1 (SURP and G-patch domain containing 1)
- HTATIP2 (HIV-1 Tat interactive protein 2)
- ZSCAN9 (zinc finger and SCAN domain containing 9)
- GART (phosphoribosylglycinamide formyltransferase, phosphoribosylglycinamide synthetase, phosphoribosylaminoimidazole synthetase)
- PIP5K1A (phosphatidylinositol-4-phosphate 5-kinase type 1 alpha)
- DIAPH2 (diaphanous related formin 2)
- CALM1 (calmodulin 1)
- GPRC5A (G protein-coupled receptor class C group 5 member A)
- CCNG2 (cyclin G2)
- ATP6V1C1 (ATPase H+ transporting V1 subunit C1)
- H2AC8 (H2A clustered histone 8)
- EZH1 (enhancer of zeste 1 polycomb repressive complex 2 subunit)
- SIDT1 (SID1 transmembrane family member 1)
- DSPP (dentin sialophosphoprotein)
- MR1 (major histocompatibility complex, class I-related)
- SUN2 (Sad1 and UNC84 domain containing 2)
- ANKRD12 (ankyrin repeat domain 12)
- TPCN1 (two pore segment channel 1)

Decreased expression (98):
- ARMC7 (armadillo repeat containing 7)
- FABP5 (fatty acid binding protein 5)
- NIP7 (nucleolar pre-rRNA processing protein NIP7)
- ABCC6 (ATP binding cassette subfamily C member 6)
- SGTA (small glutamine rich tetratricopeptide repeat co-chaperone alpha)
- WDR18 (WD repeat domain 18)
- ZNF195 (zinc finger protein 195)
- USP5 (ubiquitin specific peptidase 5)
- CCDC59 (coiled-coil domain containing 59)
- ATAD5 (ATPase family AAA domain containing 5)
- NAA15 (N-alpha-acetyltransferase 15, NatA auxiliary subunit)
- CCNT1 (cyclin T1)
- TEAD1 (TEA domain transcription factor 1)
- RNF25 (ring finger protein 25)
- SLC39A7 (solute carrier family 39 member 7)
- CCDC15 (coiled-coil domain containing 15)
- GRWD1 (glutamate rich WD repeat containing 1)
- ING3 (inhibitor of growth family member 3)
- AP1AR (adaptor related protein complex 1 associated regulatory protein)
- ASCC2 (activating signal cointegrator 1 complex subunit 2)
- SPIN1 (spindlin 1)
- GNA13 (G protein subunit alpha 13)
- ESF1 (ESF1 nucleolar pre-rRNA processing protein)
- IMPA1 (inositol monophosphatase 1)
- DDX31 (DEAD-box helicase 31)
- MIS12 (MIS12 kinetochore complex component)
- RRP1 (ribosomal RNA processing 1)
- UTP20 (UTP20 small subunit processome component)
- ANAPC10 (anaphase promoting complex subunit 10)
- ZNF124 (zinc finger protein 124)
- NABP2 (nucleic acid binding protein 2)
- GNL2 (G protein nucleolar 2)
- METTL16 (methyltransferase 16, RNA N6-adenosine)
- MTERF1 (mitochondrial transcription termination factor 1)
- GPHN (gephyrin)
- MSRA (methionine sulfoxide reductase A)
- WDR43 (WD repeat domain 43)
- GTF2F2 (general transcription factor IIF subunit 2)
- HDHD3 (haloacid dehalogenase like hydrolase domain containing 3)
- NOP2 (NOP2 nucleolar protein)
- AKIRIN1 (akirin 1)
- ZNF160 (zinc finger protein 160)
- SIRT7 (sirtuin 7)
- RRS1 (regulator of ribosome synthesis 1)
- GTF2I (general transcription factor IIi)
- FNDC3B (fibronectin type III domain containing 3B)
- CEBPG (CCAAT enhancer binding protein gamma)
- NPM3 (nucleophosmin/nucleoplasmin 3)
- HYAL2 (hyaluronidase 2)
- MIR22HG (MIR22 host gene)
- PUM3 (pumilio RNA binding family member 3)
- AHCTF1 (AT-hook containing transcription factor 1)
- NECAP2 (NECAP endocytosis associated 2)
- MOCS3 (molybdenum cofactor synthesis 3)
- PGAP6 (post-GPI attachment to proteins 6)
- CHD1 (chromodomain helicase DNA binding protein 1)
- KMT5A (lysine methyltransferase 5A)
- ADGRL2 (adhesion G protein-coupled receptor L2)
- ANKRD11 (ankyrin repeat domain 11)
- AIRIM (AFG2 interacting ribosome maturation factor)
- AMPD2 (adenosine monophosphate deaminase 2)
- ZC2HC1A (zinc finger C2HC-type containing 1A)
- TAF15 (TATA-box binding protein associated factor 15)
- MIS18BP1 (MIS18 binding protein 1)
- CENPB (centromere protein B)
- QSOX1 (quiescin sulfhydryl oxidase 1)
- RNF138 (ring finger protein 138)
- COA7 (cytochrome c oxidase assembly factor 7)
- SH3GL1 (SH3 domain containing GRB2 like 1, endophilin A2)
- IFRD1 (interferon related developmental regulator 1)
- NXN (nucleoredoxin)
- ACTR3B (actin related protein 3B)
- DNAJC3 (DnaJ heat shock protein family (Hsp40) member C3)
- CCDC86 (coiled-coil domain containing 86)
- NDUFAF4 (NADH:ubiquinone oxidoreductase complex assembly factor 4)
- DPH2 (diphthamide biosynthesis 2)
- MSL1 (MSL complex subunit 1)
- NRBF2 (nuclear receptor binding factor 2)
- MANSC1 (MANSC domain containing 1)
- NUP58 (nucleoporin 58)
- GALE (UDP-galactose-4-epimerase)
- UTP3 (UTP3 small subunit processome component)
- PCYOX1 (prenylcysteine oxidase 1)
- KIN (Kin17 DNA and RNA binding protein)
- BRPF1 (bromodomain and PHD finger containing 1)
- TMEM268 (transmembrane protein 268)
- AP1G2 (adaptor related protein complex 1 subunit gamma 2)
- UBN1 (ubinuclein 1)
- WDR44 (WD repeat domain 44)
- ZNF593 (zinc finger protein 593)
- BYSL (bystin like)
- KPNA4 (karyopherin subunit alpha 4)
- CAPN1 (calpain 1)
- THAP4 (THAP domain containing 4)
- RFX7 (regulatory factor X7)
- SLC9A2 (solute carrier family 9 member A2)
- HCFC2 (host cell factor C2)
- MFHAS1 (multifunctional ROCO family signaling regulator 1)

Gene list: sirolimus-1045
